Set: CPC019 VCAP 6H-BRD-K18059480-10.0
Species: Homo sapiens
Database: Enrichr library LINCS L1000 Chem Pert
Set type: genes differentially expressed after treatment with a drug or compound
Resource: https://clue.io/

Up-regulated or higher (34):
- ALDOA (aldolase, fructose-bisphosphate A)
- AMT (aminomethyltransferase)
- AMZ2 (archaelysin family metallopeptidase 2)
- ANXA11 (annexin A11)
- ARHGAP28 (Rho GTPase activating protein 28)
- ARRB2 (arrestin beta 2)
- BABAM2 (BRISC and BRCA1 A complex member 2)
- BATF (basic leucine zipper ATF-like transcription factor)
- BCKDK (branched chain keto acid dehydrogenase kinase)
- C5 (complement C5)
- CA12 (carbonic anhydrase 12)
- CAPN10 (calpain 10)
- CBFA2T2 (CBFA2/RUNX1 partner transcriptional co-repressor 2)
- CCDC91 (coiled-coil domain containing 91)
- CDC42 (cell division cycle 42)
- CDX1 (caudal type homeobox 1)
- CIB2 (calcium and integrin binding family member 2)
- CLEC1B (C-type lectin domain family 1 member B)
- CNOT3 (CCR4-NOT transcription complex subunit 3)
- CNOT8 (CCR4-NOT transcription complex subunit 8)
- CYBB (cytochrome b-245 beta chain)
- DHX29 (DExH-box helicase 29)
- DSG2 (desmoglein 2)
- EP400 (E1A binding protein p400)
- GNB5 (G protein subunit beta 5)
- HCG4 (HLA complex group 4)
- IFI44L (interferon induced protein 44 like)
- MYLK (myosin light chain kinase)
- NAXD (NAD(P)HX dehydratase)
- NOTCH1 (notch receptor 1)
- PGRMC1 (progesterone receptor membrane component 1)
- SEC61A2 (SEC61 translocon subunit alpha 2)
- SNTB2 (syntrophin beta 2)
- TCF12 (transcription factor 12)

Down-regulated or lower (32):
ZRSR2, NUDT7, CLCNKB, CA4, ZNF93, ZNF84, BRD3OS, NR2E3, ZPBP, HNF4A, ZYX, FSD1, PVALB, STK38, ZP2, TOX4, KIF22, ZNF839, ZNHIT1, GABBR2, ZNF10, ITPKA, PGAM1, NTRK2, ABCC5,
POLR1HASP, PVR, CNOT7, PMS2P5, HTR3A, SEC63, IGF1R
